Set: CPC006 A549 24H-trichostatin a-10.0
Species: Homo sapiens
Database: Enrichr library LINCS L1000 Chem Pert
Set type: genes differentially expressed after treatment with a drug or compound
Resource: https://clue.io/

Up-regulated or higher (83):
C9ORF38, NPEPL1, TFCP2, DLGAP4, DPT, ZNF91, BATF, RAB3GAP2, CACNA1D, C2CD2L, ANKRA2, SLC17A7, PRX, CORO1A, NOP14-AS1, CCHCR1, RREB1, CLASP2, DSG2, CCND2, GK, NAXD, JAG2, COPZ2, DTX2,
ARHGAP28, FRS2, HSPH1, ODR4, GHR, APBB2, NOTCH1, HAVCR1, CLCN7, MAP3K4, PNP, PMEPA1, COL1A1, PBX1, CNPPD1, XK, DR1, RELB, SOS2, APOE, P4HA2, COPS7B, F7, CEP57, REEP4,
CRTAP, ZNF83, DTNA, PPP1CC, CDH3, CCNA2, C1QB, ECEL1, RPA1, ELP4, IGHM, MINDY1, COPS8, CREG1, CCND3, ATXN10, CBFA2T2, PRAF2, ACOX1, CA4, CCNA1, DKK3, GRK6, ABCB6, ACAT2,
EP400, C2CD3, TAF1A, EI24, ZNF821, HNRNPL, CA12, FRMPD1

Down-regulated or lower (118):
AAK1, AASS, ACVR1, ADAM11, ADGRB1, AGK, AKR1C1, AKT1, ALX3, AMD1, AMPD1, AMPD2, ANK2, ANKRD12, APEH, APOC4, AQP8, ARAP2, ARHGAP25, ARTN, ASCL1, ASGR2, ATG3, ATP2B2, ATP5PD,
ATP8A1, ATXN7L1, AURKA, B3GALT1, B4GALT7, BAHD1, BAZ2A, BCR, BEND5, BHLHE40, BIN1, BLCAP, BLK, BLOC1S1, BMP8A, BRCA2, CACNA1I, CACNB1, CAND2, CASKIN2, CASP10, CCL5, CD6, CD81, CDKN1C,
CDKN2D, CENPM, CES3, CHD3, CHRNB1, CIB2, CLN3, COBLL1, CPS1-IT1, CRB1, CROCCP3, DNAJC12, DNTTIP2, DOCK9, DSP, DUSP2, DUSP3, DYNC2LI1, EFCAB11, EFNA4, EHD1, EHMT1, EIF1AX, ELF4, ELK4,
EMX1, EP300, ERG, ERGIC3, ERLIN1, FERMT2, FKBP1A, FOSL1, FUBP1, FZD2, GABRA4, GABRP, GABRR2, GCAT, GLRX, GNA11, GNRHR, GPRASP3, HESX1, INF2, ITGA2B, ITGB2, KCND3, KCNJ12, LOC644450,
MAPKAPK2, MTCL1, MVB12B, NOC2L, PMAIP1, POLD4, POP4, PUM2, PUS7L, RBM6, RFX5, RPAP1, SHB, SLC25A16, SMNDC1, TSSK2, USP14, ZDHHC6
